Gene set: (R)-Verapamil (hydrochloride)_Panc 03.27
Species: Homo sapiens
Database: Harmonizome dataset Tahoe Therapeutics Tahoe 100M Perturbation Atlas
Description: (R)-Verapamil (hydrochloride) perturbation in Panc 03.27 cell line (Tahoe Therapeutics)
Set type: drug perturbation
Association: gene-drug perturbation associations by differential expression of gene following drug perturbation
Measurement: gene expression by RNA-seq

Increased expression (100):
- TPT1 (tumor protein, translationally-controlled 1)
- AFDN (afadin, adherens junction formation factor)
- DCBLD2 (discoidin, CUB and LCCL domain containing 2)
- LOC102724023 (glutamine amidotransferase class 1 domain containing 3B)
- RIMKLB (ribosomal modification protein rimK like family member B)
- ABTB2 (ankyrin repeat and BTB domain containing 2)
- CTNNB1 (catenin beta 1)
- NEDD4L (NEDD4 like E3 ubiquitin protein ligase)
- EZR (ezrin)
- SVIL (supervillin)
- KRT18 (keratin 18)
- AREG (amphiregulin)
- NDRG1 (N-myc downstream regulated 1)
- RPS12 (ribosomal protein S12)
- RPS8 (ribosomal protein S8)
- RPS3 (ribosomal protein S3)
- LAMA4 (laminin subunit alpha 4)
- RPS4X (ribosomal protein S4 X-linked)
- NR3C1 (nuclear receptor subfamily 3 group C member 1)
- ARHGAP5 (Rho GTPase activating protein 5)
- SH3KBP1 (SH3 domain containing kinase binding protein 1)
- SIPA1L1 (signal induced proliferation associated 1 like 1)
- ERRFI1 (ERBB receptor feedback inhibitor 1)
- NAV2 (neuron navigator 2)
- CTNNA1 (catenin alpha 1)
- ADAMTS9 (ADAM metallopeptidase with thrombospondin type 1 motif 9)
- RPL37A (ribosomal protein L37a)
- HIVEP2 (HIVEP zinc finger 2)
- CD44 (CD44 molecule (IN blood group))
- BCAR3 (BCAR3 adaptor protein, NSP family member)
- TJP1 (tight junction protein 1)
- ARHGAP26 (Rho GTPase activating protein 26)
- PITPNC1 (phosphatidylinositol transfer protein cytoplasmic 1)
- EFNB2 (ephrin B2)
- SOX9 (SRY-box transcription factor 9)
- PLAUR (plasminogen activator, urokinase receptor)
- BCL2L1 (BCL2 like 1)
- SERPINB9 (serpin family B member 9)
- SPTBN1 (spectrin beta, non-erythrocytic 1)
- SMOC1 (SPARC related modular calcium binding 1)
- SEPTIN9 (septin 9)
- ACTN1 (actinin alpha 1)
- FUS (FUS DNA/RNA binding protein)
- RPS17 (ribosomal protein S17)
- SMYD3 (SET and MYND domain containing 3)
- TRIO (trio Rho guanine nucleotide exchange factor)
- LAMC2 (laminin subunit gamma 2)
- LATS2 (large tumor suppressor kinase 2)
- MYO1E (myosin IE)
- MYO5B (myosin VB)
- OXSR1 (oxidative stress responsive kinase 1)
- FLNB (filamin B)
- SPATS2L (spermatogenesis associated serine rich 2 like)
- TSC22D1 (TSC22 domain family member 1)
- NACA (nascent polypeptide associated complex subunit alpha)
- FLNA (filamin A)
- RNF213 (ring finger protein 213)
- AKAP12 (A-kinase anchoring protein 12)
- HSPA8 (heat shock protein family A (Hsp70) member 8)
- CD55 (CD55 molecule (Cromer blood group))
- CTBP2 (C-terminal binding protein 2)
- ATP11A (ATPase phospholipid transporting 11A)
- RACK1 (receptor for activated C kinase 1)
- TM4SF1 (transmembrane 4 L six family member 1)
- RPL23 (ribosomal protein L23)
- MAP4K4 (mitogen-activated protein kinase kinase kinase kinase 4)
- JARID2 (jumonji and AT-rich interaction domain containing 2)
- HSP90AB1 (heat shock protein 90 alpha family class B member 1)
- DDX5 (DEAD-box helicase 5)
- DSPP (dentin sialophosphoprotein)
- TIPARP (TCDD inducible poly(ADP-ribose) polymerase)
- MT2A (metallothionein 2A)
- DLGAP4 (DLG associated protein 4)
- RPL9 (ribosomal protein L9)
- NR4A3 (nuclear receptor subfamily 4 group A member 3)
- DUSP10 (dual specificity phosphatase 10)
- ZSWIM6 (zinc finger SWIM-type containing 6)
- ZBTB38 (zinc finger and BTB domain containing 38)
- HIVEP3 (HIVEP zinc finger 3)
- ATF3 (activating transcription factor 3)
- PCLO (piccolo presynaptic cytomatrix protein)
- PLOD2 (procollagen-lysine,2-oxoglutarate 5-dioxygenase 2)
- RPL36 (ribosomal protein L36)
- EHF (ETS homologous factor)
- STAT3 (signal transducer and activator of transcription 3)
- PRELID2 (PRELI domain containing 2)
- DUSP5 (dual specificity phosphatase 5)
- IRS2 (insulin receptor substrate 2)
- SQSTM1 (sequestosome 1)
- PTPRE (protein tyrosine phosphatase receptor type E)
- PPARD (peroxisome proliferator activated receptor delta)
- SLC12A2 (solute carrier family 12 member 2)
- CSNK1A1 (casein kinase 1 alpha 1)
- MX1 (MX dynamin like GTPase 1)
- YWHAG (tyrosine 3-monooxygenase/tryptophan 5-monooxygenase activation protein gamma)
- KLF12 (KLF transcription factor 12)
- FMNL2 (formin like 2)
- GPHN (gephyrin)
- TNFSF10 (TNF superfamily member 10)
- TGM2 (transglutaminase 2)

Decreased expression (100):
- GAPDH (glyceraldehyde-3-phosphate dehydrogenase)
- PTMA (prothymosin alpha)
- ANXA2 (annexin A2)
- HSP90B1 (heat shock protein 90 beta family member 1)
- TMSB4X (thymosin beta 4 X-linked)
- GPRC5A (G protein-coupled receptor class C group 5 member A)
- LOC112694756 (uncharaterized LOC112694756)
- FTH1 (ferritin heavy chain 1)
- KRT17 (keratin 17)
- HSPA5 (heat shock protein family A (Hsp70) member 5)
- CANX (calnexin)
- AHNAK (AHNAK nucleoprotein)
- F3 (coagulation factor III, tissue factor)
- TMSB10 (thymosin beta 10)
- MUC4 (mucin 4, cell surface associated)
- GOLGA4 (golgin A4)
- B2M (beta-2-microglobulin)
- POTEF (POTE ankyrin domain family member F)
- TPM4 (tropomyosin 4)
- RIOK3 (RIO kinase 3)
- FUT8 (fucosyltransferase 8)
- RPLP1 (ribosomal protein lateral stalk subunit P1)
- ERO1A (endoplasmic reticulum oxidoreductase 1 alpha)
- VCL (vinculin)
- EPS8 (EGFR pathway substrate 8, signaling adaptor)
- RPS6 (ribosomal protein S6)
- LAMB3 (laminin subunit beta 3)
- RPL35A (ribosomal protein L35a)
- DSG2 (desmoglein 2)
- FAM3C (FAM3 metabolism regulating signaling molecule C)
- DLG1 (discs large MAGUK scaffold protein 1)
- PDLIM5 (PDZ and LIM domain 5)
- TAPBP (TAP binding protein)
- DAPK1 (death associated protein kinase 1)
- ZFAND3 (zinc finger AN1-type containing 3)
- CAV1 (caveolin 1)
- EGR1 (early growth response 1)
- CD2AP (CD2 associated protein)
- PDIA3 (protein disulfide isomerase family A member 3)
- KRT8 (keratin 8)
- P4HA1 (prolyl 4-hydroxylase subunit alpha 1)
- VEGFA (vascular endothelial growth factor A)
- RAD21 (RAD21 cohesin complex component)
- FOSL1 (FOS like 1, AP-1 transcription factor subunit)
- PIK3C2A (phosphatidylinositol-4-phosphate 3-kinase catalytic subunit type 2 alpha)
- C6orf132 (chromosome 6 open reading frame 132)
- UGCG (UDP-glucose ceramide glucosyltransferase)
- MAP3K13 (mitogen-activated protein kinase kinase kinase 13)
- N4BP2L2 (NEDD4 binding protein 2 like 2)
- SYT14 (synaptotagmin 14)
- DPYD (dihydropyrimidine dehydrogenase)
- BAZ2A (bromodomain adjacent to zinc finger domain 2A)
- S100A6 (S100 calcium binding protein A6)
- PABPC1 (poly(A) binding protein cytoplasmic 1)
- BRD4 (bromodomain containing 4)
- MBNL2 (muscleblind like splicing regulator 2)
- ANLN (anillin, actin binding protein)
- ASPH (aspartate beta-hydroxylase)
- CD47 (CD47 molecule)
- EIF1 (eukaryotic translation initiation factor 1)
- P4HB (prolyl 4-hydroxylase subunit beta)
- PHF3 (PHD finger protein 3)
- MYO6 (myosin VI)
- SETD5 (SET domain containing 5)
- MINDY2 (MINDY lysine 48 deubiquitinase 2)
- PKM (pyruvate kinase M1/2)
- PPDPF (pancreatic progenitor cell differentiation and proliferation factor)
- SORBS2 (sorbin and SH3 domain containing 2)
- RPL19 (ribosomal protein L19)
- PICALM (phosphatidylinositol binding clathrin assembly protein)
- RPS13 (ribosomal protein S13)
- H1-0 (H1.0 linker histone)
- RSF1 (remodeling and spacing factor 1)
- ZNF207 (zinc finger protein 207)
- DIAPH3 (diaphanous related formin 3)
- ARID4B (AT-rich interaction domain 4B)
- TSC22D2 (TSC22 domain family member 2)
- POLR2A (RNA polymerase II subunit A)
- CXADR (CXADR cell adhesion molecule)
- UBE2H (ubiquitin conjugating enzyme E2 H)
- ZNF148 (zinc finger protein 148)
- PGK1 (phosphoglycerate kinase 1)
- NT5C2 (5'-nucleotidase, cytosolic II)
- ARHGAP18 (Rho GTPase activating protein 18)
- LY6E (lymphocyte antigen 6 family member E)
- ZNF609 (zinc finger protein 609)
- RHOA (ras homolog family member A)
- TMEM123 (transmembrane protein 123)
- SMC4 (structural maintenance of chromosomes 4)
- SRP54 (signal recognition particle 54)
- PERP (p53 apoptosis effector related to PMP22)
- RCOR1 (REST corepressor 1)
- ATP5F1B (ATP synthase F1 subunit beta)
- IGFBP3 (insulin like growth factor binding protein 3)
- PLSCR1 (phospholipid scramblase 1)
- AKAP9 (A-kinase anchoring protein 9)
- RPL34 (ribosomal protein L34)
- ACTN4 (actinin alpha 4)
- KLHL24 (kelch like family member 24)
- HLA-E (major histocompatibility complex, class I, E)
